CRCGN016_MCF10A.WT.HP_24H:G03
Homo sapiens, Harmonizome dataset Carcinogenome Chemical Perturbation Carcinogenicity Signatures

theophylline 11.33 um perturbation at 24 h in MCF10A.WT.HP (Carcinogenome)

Set type: small molecule perturbation
Association: gene-small molecule perturbation associations by differential expression of gene following small molecule perturbation
Measurement: gene expression by L1000 assay

Increased expression (11):
- SPAG4 (sperm associated antigen 4)
- EPHB2 (EPH receptor B2)
- SSBP2 (single stranded DNA binding protein 2)
- KLHL9 (kelch like family member 9)
- DENND2D (DENN domain containing 2D)
- CERK (ceramide kinase)
- CAPN1 (calpain 1)
- CHN1 (chimerin 1)
- ATMIN (ATM interactor)
- PRR15L (proline rich 15 like)
- ACAA1 (acetyl-CoA acyltransferase 1)

Decreased expression (12):
- GDF15 (growth differentiation factor 15)
- TM9SF3 (transmembrane 9 superfamily member 3)
- KRT14 (keratin 14)
- VAT1 (vesicle amine transport 1)
- CHMP4B (charged multivesicular body protein 4B)
- MELK (maternal embryonic leucine zipper kinase)
- PSIP1 (PC4 and SRSF1 interacting protein 1)
- MAPKAPK3 (MAPK activated protein kinase 3)
- KDM3A (lysine demethylase 3A)
- TIMP1 (TIMP metallopeptidase inhibitor 1)
- DUSP6 (dual specificity phosphatase 6)
- SCAND1 (SCAN domain containing 1)
